CPC013 VCAP 24H-st4049616-10.0
Homo sapiens, Enrichr library LINCS L1000 Chem Pert

Set type: genes differentially expressed after treatment with a drug or compound
Resource: https://clue.io/

Up-regulated or higher (46):
- ARRB2 (arrestin beta 2)
- MTF2 (metal response element binding transcription factor 2)
- MOG (myelin oligodendrocyte glycoprotein)
- DNPH1 (2'-deoxynucleoside 5'-phosphate N-hydrolase 1)
- ADGRB3 (adhesion G protein-coupled receptor B3)
- CRB1 (crumbs cell polarity complex component 1)
- HEG1 (heart development protein with EGF like domains 1)
- COL4A1 (collagen type IV alpha 1 chain)
- HESX1 (HESX homeobox 1)
- CD84 (CD84 molecule)
- ACSL5 (acyl-CoA synthetase long chain family member 5)
- GREM2 (gremlin 2, DAN family BMP antagonist)
- BABAM2 (BRISC and BRCA1 A complex member 2)
- BLOC1S1 (biogenesis of lysosomal organelles complex 1 subunit 1)
- COL9A2 (collagen type IX alpha 2 chain)
- ACO2 (aconitase 2)
- BNC2 (basonuclin zinc finger protein 2)
- ATG12 (autophagy related 12)
- CCL5 (C-C motif chemokine ligand 5)
- CELF2 (CUGBP Elav-like family member 2)
- GLP2R (glucagon like peptide 2 receptor)
- COPZ2 (coat protein complex I subunit zeta 2)
- GOLPH3L (golgi phosphoprotein 3 like)
- EP300 (EP300 lysine acetyltransferase)
- KNOP1 (lysine rich nucleolar protein 1)
- APRT (adenine phosphoribosyltransferase)
- BAX (BCL2 associated X, apoptosis regulator)
- DPY19L2P2 (DPY19L2 pseudogene 2)
- DLK2 (delta like non-canonical Notch ligand 2)
- FN1 (fibronectin 1)
- ATAT1 (alpha tubulin acetyltransferase 1)
- ATXN7L1 (ataxin 7 like 1)
- CLN3 (CLN3 lysosomal/endosomal transmembrane protein, battenin)
- GPRASP3 (G protein-coupled receptor associated sorting protein family member 3)
- COG7 (component of oligomeric golgi complex 7)
- BLNK (B cell linker)
- MISP (mitotic spindle positioning)
- CDK1 (cyclin dependent kinase 1)
- DNAJC4 (DnaJ heat shock protein family (Hsp40) member C4)
- ERBB3 (erb-b2 receptor tyrosine kinase 3)
- P2RY13 (purinergic receptor P2Y13)
- ANKRD12 (ankyrin repeat domain 12)
- KYAT3 (kynurenine aminotransferase 3)
- BMP2K (BMP2 inducible kinase)
- AZI2 (5-azacytidine induced 2)
- CBFB (core-binding factor subunit beta)

Down-regulated or lower (52):
ZNF492, PTPN13, NPR2, INPP4A, HBS1L, IDH2, KRT31, ALMS1, IBTK, CASP1, PRDM5, NPY, ARIH1, EDEM1, TM4SF1, PPP1R14B, DTX2, PRKCI, SYTL2, ITGA8, HTR2C, HTR5A, ARHGAP19, PPIA, APMAP,
H2BC8, IGF1R, ZFAND5, ITPR1, PPID, RREB1, HSPG2, COL4A3, NUDT21, ITGA5, EPOR, ITGA6, IFNW1, ARID4B, ATP2B1, DMWD, KCNA10, HTR3A, PPP4C, IL22RA1, TAX1BP1, IQCH, NPEPL1, NOX4, PRAMEF11,
NRIP3, ING1
